ZNF331
Homo sapiens, Harmonizome dataset CM4AI KOLF21J CRISPRi Gene Perturbation Atlas

zinc finger protein 331. This gene encodes a zinc finger protein containing a KRAB (Kruppel-associated box) domain found in transcriptional repressors. A pseudogene of this gene is located on chromosome 17. Multiple alternatively spliced variants, encoding the same protein, have been identified. [provided by RefSeq, Dec 2011] (NCBI Entrez Gene Database, 55422)

Set type: gene perturbation
Association: gene-gene perturbation associations by differential expression of gene A following perturbation of gene B
Measurement: gene expression by RNA-seq

Increased expression (245):
RIBC1, IDI2, ENTPD2, SCEL, ASB9, CYP2A13, LCP2, SCNN1B, CCDC13, TAPBPL, AKR1B15, LPAR5, IRF8, USH1G, RNF39, SPHK1, ASCL3, TCEA3, GJA4, RASSF6, MOBP, HGD, GLUD2, PLIN1, TM4SF20,
OR10A2, TMPRSS11D, SLC6A18, SPINK6, ENPP7, AGTR1, SERPINA11, SLC6A2, NPPB, PGA5, CCL5, MUC5B, SIGLEC7, MISP, SYBU, IL2RA, PTGS1, CLEC14A, NMUR1, SLC22A9, RNASE7, DYRK3, DLL4, OCSTAMP, XCL1,
ADAD2, CA6, RBM5, TNFRSF9, RFPL2, ADGB, ADAMTSL5, CRX, NCS1, C3orf85, YPEL4, ROPN1L, TPRA1, MGAT4D, SPATA31C2, FAM220A, TMPRSS4, TRIM31, ADRB3, ELFN2, CES4A, SQOR, LRRC8C-DT, H4C14, SERTM2,
CFAP299, GARIN5B, MAB21L4, CPHXL2, FAM237B, H1-6, RDH8, TTR, SIM2, CD79A, CATSPERH, MAG, CSNK2A2IP, P2RY6, TAS2R3, NDRG1, CFHR3, MIA, FAP, PRR18, DOK2, FCMR, TSPAN1, VSIG2, LRRN4CL,
MYO18B, PLEK2, C9, CDKN2A, TMEM212, CD22, STAB1, AKNAD1, CPA4, CLEC4C, DRD5, FOXE3, P2RY13, DHH, CYP26B1, HOPX, SULT2A1, LEUTX, FBXO39, GP1BB, C6orf15, OXGR1, ADGRA1, CXCR5, PCP2,
GOLGA6D, HPD, KLK11, SAMD5, CYP2D6, LY6G6D, CAPSL, SERPINB8, PLA2G2A, GJB6, PPP1R27, SMPD1, RAD9B, TRIM7, SLC38A8, C8B, APOBEC3A, VSTM1, TPPP2, SIGLEC11, PRSS33, PLAC8, CTSF, UBXN10, CRTAM,
KRT17, SNTN, OR13A1, ABCA10, PPP1R3A, ANGPTL5, C5orf46, IFNE, TGM1, ANGPTL3, OR14A16, CYBB, KCNJ15, GALNT15, AREG, MLC1, PITX3, C9orf57, TMEM45B, C12orf75, DVL3, GFOD2, PHF3, LETM2, MMP28,
CTF1, SYTL3, RHOBTB3, PRDM5, ATRIP, POLA2, OLFM3, ZDHHC4, MAN2B2, CDK5RAP3, KIF17, PEG10, ST6GALNAC1, FAM111A, ANGPT4, RUFY4, UBTD1, FAM135A, SLC15A3, PTPRT, H3C2, C3orf80, TPH1, TATDN1, RPL41,
SNIP1, NMRK2, ZNF708, H2AC20, ALG5, C6orf120, MISP3, HSD11B1, RBM20, ADAMTS18, AP2A2, YIF1A, MMP3, GABRA1, TRAPPC3, KDF1, GGNBP2, SAMD13, ECSIT, CEP55, TVP23C, RPL6, CFAP91, CPNE4, MUC3A,
XBP1, LAMC1, RPS27A, KCNV2, GPLD1, PPARGC1B, ZIM3, COX16, SYNPR, CCDC63, FAAH2, NCAPG, BEND3, TCF4, ABHD17B, TCEAL9, UBXN4, FKBP10, OGFOD1, RRAGB

Decreased expression (105):
PCDHGA1 SIX3 KLK4 FAM161B LRRC38 KHDC3L B3GNT9 LDHC IL18R1 TMEM236 PLGLB1 CACNA2D4 ZNF804B GPR179 PPP1R3C OR2B6 NPPC EQTN FAM240C ADAMTSL4-AS2 GPX2 PNLIPRP2 DUSP8 C1QL2 OVOL3
SIX1 HRH4 IL4I1 MLLT10 TNFRSF13B RASGEF1C LRRC36 PCDHGB1 ADAP1 MAMDC4 RNF207 S100A14 AQP4 CAMK2A UPK1B POLR3A ABLIM3 HUS1B CLIC5 CLDN34 EBF2 ZPBP FBXO16 DUSP18 CD44
C7orf25 OPN1SW SPEF1 BCL2L10 CTNNAL1 TCEA2 SLC7A8 RCBTB2 VGLL3 ZNF324 PLEKHA3 ZNF892 ERC1 SMC4 ANK2 ZNF284 MICOS10 NUP62CL EIF4G2 PID1 PARP9 MRPL18 ABCA12 NPIPA7 SPTB
NPRL2 ITFG2 ATP13A2 STX7 C1orf198 RASGRP3 GRB7 SPIRE1 TIMM8A CHSY1 ANKRD23 DLL3 PSTPIP2 HMGCR PLS3 ZRANB1 HDAC8 GRK4 CCDC137 ZNF536 RNF222 BIK ZNF296 LGI2 CACNG7
POLR3C ABCC1 AGMAT CEP192 DAB1
